# HGF-BT20

Organism: Homo sapiens
Source: Enrichr library LINCS L1000 Ligand Perturbations
Set type: genes differentially expressed after treatment with a ligand
Resource: https://clue.io/

Up-regulated or higher (160):
SFTPA2, CLEC2B, NFKBIB, SLC7A11, ALG13, SPARC, TCF4, RAB32, VCAN, GREM1, SMC1A, EIF2S3, DND1, CXCL11, TFPI, DNTT, HSPH1, BMP4, PCNA, MAP7, PRKCQ, SHC1, CD69, FGL2, CXCL12,
GNG10, CCNB2, AREG, HMG20B, PIGB, NPDC1, PRPF4, NTS, TMEM158, SCN3A, THBD, RAPGEF5, MAPKAPK3, MSN, SUPV3L1, STX1A, CA2, E2F2, EIF5A, UBQLN2, CIAPIN1, DPYSL2, HAPLN1, ARMCX1, UGT2B28,
P3H2, MEIS2, TRBC1, PLCL1, EID1, ACOT7, CLEC10A, LONP2, RAD23B, DUSP6, IL13RA1, CD40, IGFBP5, DEPTOR, AMIGO2, XPO7, POU2AF1, FOXF2, INHBA, CD200, CXCL9, ACP3, NR3C1, PSPH, CEMIP,
KLK12, RNF128, SCGB1D2, QPCT, SLC1A1, NUSAP1, PRNP, MAL, TOX3, PHLDA1, LEF1, SFTPB, ZBED2, ITM2A, EIF1AX, UBXN8, PMAIP1, ATG3, COL10A1, GSPT2, FGG, BCHE, TOMM22, PRSS2, DERA,
ASCL1, NPM1, CCND2, SLC5A3, LGALS2, RRAGD, SERPINA1, KAT6B, GUCY1A1, PCLAF, GATA6, MEG3, WARS1, NOP56, SIRPA, SLAMF8, PGK1, CORO1C, PDGFA, CEP15, MDFIC, HSD11B1, MMP12, F2RL1, ZDHHC11,
DTL, LPAR6, TSC22D1, TIPIN, PITX1, IFI16, EIF5, PHLDA2, CHGB, TARDBP, PTGER4, DFFB, CST1, CCL8, C1QBP, PAN2, PALLD, ADM, MTERF3, DDX3X, RRM2, PLEKHM1, RAB29, TYMS, CD44,
LAMP5, ST6GALNAC2, ACAT2, GDF15, TES, ERLIN2, CXCL10, MAFF, GSTZ1, PON3

Down-regulated or lower (169):
ACKR1, ACTA2, ACTG2, ADARB1, ALDH1A3, ANXA9, AQP3, ASPN, ATMIN, ATP1B1, AZGP1, AZU1, BASP1, BPIFA1, BST2, BTG1, C14orf132, C2CD5, C3, CA12, CCL20, CEBPA, CES1, CFB, CFI,
CHL1, CHN1, CLU, COL15A1, CP, CSRP1, CTSG, CYBA, CYP4B1, DDAH1, DDX3Y, DMBT1, DUSP14, EHD1, EIF1AY, ELF3, ELK3, F13A1, F3, FCGBP, FCGRT, GABBR2, GABRP, GALNT12, GDPD5,
GOLM1, H2BC12, HAT1, HMOX1, HP, IFI27, IFI44, IFI44L, IFI6, IFITM1, IFNAR1, IFT81, IGFBP4, IGSF3, IL17RB, INAVA, INPP5A, ISG15, ITGAV, JCHAIN, JUN, KDM5D, KRT14, KRT17, KRT19,
KRT23, KRT5, LAPTM4B, LBH, LCN2, LPL, LTBP3, LTF, LY6D, MAOA, MAOB, MARCKS, MDK, MFAP2, MGLL, MGP, MGST3, MLEC, MMD, MMP7, MSX1, MTCL1, MX1, MX2, MYO6,
NCK2, NDRG2, NES, NLGN4X, NRIP1, NYNRIN, OAS1, OBSL1, PAPSS1, PAWR, PBX1, PBX3, PDE9A, PDLIM1, PDZD2, PEG10, PFKL, PGCKA1, PIP4K2B, PLBD1, PLEKHB1, PLOD2, PRKCD, PROM1, PTGDS,
PTGES, RABGAP1L, RAMP1, RARRES1, RGS2, RNASE1, RPIA, RTN3, S100A11, SCGB1A1, SEL1L3, SELENOP, SEMA4C, SERPINA3, SERPINA5, SERPINB3, SERTAD2, SFN, SKIC2, SLC26A2, SLC35F2, SMAD3, SNAP25, SPARCL1, STAB1,
STAT3, TANK, TENT4A, TENT5A, TF, THY1, TIMP4, TMC5, TMT1A, TPSAB1, TXNIP, VAT1, VTCN1, VWF, WFDC2, WWP1, ZBTB16, ZBTB18, ZIC1
